GABRG1 knockdown 96h MCF7
Homo sapiens, Enrichr library L1000 Kinase and GPCR Perturbations

Set type: genes differentially expressed after knockdown, knockout, mutation or overexpression of the named gene
Resource: https://clue.io/

Up-regulated or higher (300):
SH3PXD2A TPT1 WNK1 MRPL20 FRYL FOLR2 AMELX CFL1 RPS18 VPS37A HSD3B1 PSMD9 MCTP1 RPGRIP1 RAG1 KCNK2 CDCA4 MIA2 SUPT7L NACA2 RPS24 MEIS3P1 ODAD2 PHC3 DENND4A
METTL2B UBR4 RPL7 ZNF37BP SHC3 HS3ST3B1 BRF2 KLHL21 DCAF13 HECW1 BLVRB NUP62CL COA1 TSPAN14 GAK GNG13 BCO1 CFAP70 MRPS11 AQP2 NFYC LRP5L RPL35A TMEM38B FGF1
SIRPB1 LOC730227 IFFO1 RPL32 SNRNP27 RSPH6A COL19A1 TICAM1 ERCC8 FOXH1 MYCBP TEX15 PDHX MEGF9 SDR39U1 MMP27 CABP5 ASAP1-IT1 DCTN4 SNHG32 ABCA6 ELP1 MLLT10 COL2A1 MC5R
RPS4X CRELD1 SIX6 WASF3 PRUNE1 UNC119 BICDL1 RPP30 HDLBP TAS2R10 TRABD EEF1G SIK3 CHPF ASIC1 CD300A UTP14A CSTB FOXRED2 ZNF384 CLPX CNNM2 LOC100507009 UBXN7 DBP
LTA NFIC MCM3AP PRDM4 SQOR ABL2 RPS5 WSCD2 GNAI1 MCM3AP-AS1 SLC24A1 SSH1 AKAP10 SPAM1 PFDN6 ZNF274 SNX1 C1orf159 WDR45B LYN CDC14B LTBP3 PDHB MEFV C3orf36
NPY6RP SLC9A8 VGLL3 PCM1 ZNF613 PEX12 DUSP4 GFRA1 BCORL1 ZDHHC17 OR2B6 PDPR CEP43 EXOC5 MLST8 CCDC85B FBXO22 ABCC9 KLF3-AS1 PREB SNCA KCNV1 SSTR4 VPS53 DHX29
FAM66D WDFY3 XYLB SLC49A3 SNTG2 USP7 SLC2A9 F9 PIWIL2 YBX2 TAS2R9 RBMY2FP TMEM222 LINC03124 ATR NARS2 ZNF76 KCNJ6 MYH3 E2F3 ARHGEF10 NUCB2 CNTNAP3B TACO1 TRPC6
CHRNA10 OAZ2 AVPR1B BCS1L GPR85 ADCY7 ZNF157 SNAPC3 EXOSC1 GMEB1 ZNF576 GMFG NUDT6 PHF21A LOC100287590 MYO7A ACTR5 POLA1 RPL41 RPL7A IFNA16 RAD17 ZNF343 RNF17 LCMT2
COX15 NEURL1 TSHB HOXD12 SNRPD2 APOE PLAC1 HRC AIF1 MXD3 SGCA LRCH1 GSPT1 ITGA7 C11ORF48 SMARCD2 PILRA EML3 RPL23A CHD2 VAMP7 ALDH6A1 ABHD18 LUM BAZ2B
PICALM RPL23AP7 PARP3 ARHGAP45 SLC38A10 BRINP2 SCML1 ATP6AP2 TNIP3 ADRB2 AKAP4 DBR1 VAV3 FAM120A DHRS7B DRICH1 CYP2D6 RPL30 EN1 DHFR PCDHGA9 NKX3-1 KLF12 ANAPC2 VDR
SLC26A4 RABL3 CADPS DMXL2 CACNG2 KCNG2 SH2B1 MAP2K5 TMEM121 TRAP1 OR7E24 KIF25 LOC100294145 KRTAP9-9 LHX3 XRCC6 SHQ1 ADGRV1 QTMAN IRGC FKBP10 COL8A2 PPEF2 OVOL2 KIAA1654
ALDH1L1 OPRD1 SNTB1 SP3P SLC4A1AP DDB1 ARHGAP12 THRA FLJ20712 PLCH1 CTBS FAAP100 ZNF480 PRPS1 ANP32A SYNGR4 HLTF CYP19A1 THSD7A CACNA1B NFS1 PAGR1 ESR1 ZNF518A SENP2

Down-regulated or lower (300):
SPATA6L, KCNA6, SC5D, TBC1D13, NEUROG2, CCIN, RNF25, CHP2, TRAPPC3, UNC45A, PSPN, PRX, WDR55, PCSK2, TPP2, L2HGDH, COX4I1, SSTR5, GIT2, ARFGEF2, TRIB2, HIC1, FRMPD1, SEPTIN4, PARD6A,
ARAF, USP21, GFM1, NR2C1, FANCA, OPRK1, ICAM5, PBOV1, MAP2K7, NECAB2, ADGRB2, ARHGEF9, MTHFR, FOXE3, POU3F4, MAP7D3, PDPN, H2BC21, ANGPTL4, GSTM4, PRRG4, POLR2D, PVT1, PLEKHG6, ARFRP1,
KIF4A, FAM193A, GPR39, PLEKHA6, DPYSL4, FOSL1, WNT16, CDC6, SPG7, MBOAT7, MGAT4B, PIGH, KNOP1, AP3D1, MATK, JMJD6, MEX3D, STMN4, TBC1D31, HLA-DOA, HSD17B1, DOHH, CENPO, ZNF221, MYCNOS,
NCAN, NDFIP1, NFE2L2, GLP2R, NTN3, CPS1-IT1, ST3GAL4, OTOF, ALX4, LTC4S, MAP2K4, CD6, PPP1R37, LY6G6E, STK16, MUC3A, RBBP9, VENTX, SERPING1, PHF24, GAS2L1, SIT1, AREL1, DHX30, ZNF207,
YWHAH-AS1, MYL6, SLC36A1, NAG18, ADCY10, EHMT1, NACAD, HOXD10, HES2, LZTS1, RNF126, DRD3, DCBLD2, SIX5, RNF43, RCE1, PNMA3, TNFSF12, BRSK2, DARS2, CARM1, ZP2, PTPRN, ALS2CL, TYW2,
LIN7B, PPIL6, PCYT1B, ZNF510, FZR1, CHRDL1, RABIF, PIP5K1C, CUTA, DUSP26, ADRA1D, LOC100287483, SVIL, CRYGC, NEDD9, IFT22, DSCC1, LOC100129648, TMEM106C, AGK, NEUROG3, PPIB, NCAPH2, SOX14, AKAP5,
HTR1A, PACSIN3, SIGLEC8, ANKMY2, DDX17, DGKQ, MIR622, CEP350, DLX6, CCDC40, MVB12B, GTF2A1, ACOT11, PHF7, TNK2, ADAMTS8, ZFC3H1, MEAK7, IGLV6-57, ZBTB7A, ELAVL1, ARHGEF3, TMEM184C, PHTF2, LPAR1,
SLC19A4P, ELP6, PRSS3, AGFG2, FOXB1, ICOSLG, SYN1, PLEKHM2, TLE5, ZYX, MROH7, PPY2P, EPO, SEPTIN11, RPH3A, MINK1, DAG1, KLK15, PPP2R3C, GRAP, ZBTB7B, MIR600HG, DGCR8, TRIM24, AP4M1,
HDAC3, DOC2A, CYLC2, MBD3, AGAP2, MAPK8IP1, GFER, SLC38A12, INSRR, DHRS7, TMEM80, RUFY1, TLX2, TELO2, COL9A1, YY2, TRPV4, NPEPL1, EDIL3, MYEF2, PPWD1, SNTB2, FLII, FEV, CHRM3,
CRACDL, AAGAB, POU3F3, CDK7, HEPH, TTC12, TCAF1, TM6SF1, PTGER4, GMIP, ETFB, RDX, PRDM10, DRD2, CBFB, KLHL22, WDR4, RNF125, KCNC4, EGLN1, PRLH, PRKCA, SUMO2, FABP2, SLC5A2,
CDX4, PPFIA4, TFR2, OPRM1, PHLDA1, CAPN11, PKD2L2, CA5A, RIMS1, BCAP29, AIRE, REEP5, TBXA2R, DCUN1D4, SRI, ADGRF1, STIP1, RNF24, RSU1, TAS2R7, SLC52A2, POMT1, H2AC15, DESI2, KCNH6,
DUSP3, FOXP3, LMAN2, TNFSF14, CNGB1, F2RL3, PCDHA10, CCAR2, GNAT1, SYN2, CABP2, KANSL3, TRAPPC2, GNAO1, ZNF3, AKAP6, DNAJC7, LRRC3, CAMK2A, RNF216, CPSF6, LOC100131532, SARDH, SHANK1, EIF3F
